# Pcbp2 Retrotransposed Derivative Independently GSE72491 1

Organism: Mus musculus
Source: Enrichr library RNAseq Automatic GEO Signatures Mouse
Set type: genes differentially expressed between conditions of a GEO RNA-seq study

Up-regulated or higher (250):
Rai14, Tacstd2, Wnt2, Klhl4, Smtnl1, Igf2bp2, Gpc2, Ccdc141, Has2, Xlr4a, Map3k12, Kcp, Zfand1, Gm3636, Epha3, Bcl7a, Klhl24, Cpsf6, Spaca6, Ankrd10, Edn1, Pwwp3b, Whrn, Adtrp, Msi1,
Kdm3a, Plod2, Rprm, Shfl, Foxg1, Atxn2, Zmym2, Rad9b, Gigyf1, Clasrp, Pdgfc, Vamp2, Nyx, Zfp609, Mark1, Cyyr1, Slc4a7, Raph1, Zscan26, Twist1, Gramd1a, Adnp, Zmym6, Tia1, Rcor2,
Gimap4, Nfat5, Sost, Emcn, St6galnac5, Fgf11, Nebl, Fignl2, Clk2, Cd93, Ramacl, Gm2897, Sh3bgr, Ntrk3, Npepps, Gm14226, 4930447C04Rik, Gstk1, Dcbld2, 2610005L07Rik, Setd7, Scai, Has1, Itga10, Cfap96,
Tut4, Tcf12, Samtor, Syn3, Guf1, Alx3, Tmem255a, Rbpms, Slc60a2b, Nexn, Igf2bp1, Tspan2, Nrarp, E2f5, Efnb2, Spred3, Ogt, Gm3468, Zfp972, Plk2, Hdgfl3, Sinhcaf, Alx4, Ntrk2, Gm10409,
Tet2, Zfp292, Ndnf, AC149090.1, Slc2a4rg-ps, Ankrd1, Fmnl2, Otogl, Tle2, Enah, Irx2, Tnc, Prex2, Ap4m1, Afdn, Slc1a3, Flt1, 5730596B20Rik, Wnt3, Sorbs2, Gm3973, Zfp966, Tnks, Atp2c2, Fgf23,
Ids, Gjb2, St8sia2, Ccn1, Pik3c2b, Peg10, Gja1, Ccbe1, Hbb-bh1, Nr2f1, Mef2d, Fam135a, Bmp4, Sycp2, Jph2, Slc38a2, Foxp1, Ebf3, Mbnl2, Tmem72, Aox4, Prrt2, Six4, 6820431F20Rik, C7,
Shisa7, Fam117b, Pawr, Gm3696, Lin28a, Zdhhc20, Kcnmb1, Hunk, Gabrp, Pnisr, Prtg, Dtx3, Tnfrsf9, Msantd2, Robo4, Zc3hav1l, Rimklb, Poli, Bcl6b, Syngap1, Sos2, G430049J08Rik, Hapln1, Zfp57, Cxcl14,
Gm3020, Hsf2, Krt5, Cpt1b, Rnf207, Gm21092, Sox11, Zkscan8, Bcat1, Shank1, Tmem184a, Neil2, Synpo, Pde2a, Zfp697, Mybphl, Tead1, Pcdh18, Eno2, Cacng7, Spats2, Hmga2, Rasgrp3, Irx5, Rbm4b,
Gyg1, Phlda1, Dock4, Bhlhe41, Pdlim1, Rspo4, Tex26, Adgrl4, Rxfp2, Pla2g4b, Kctd17, Ric1, Gm38393, Dmtf1, Peli2, Ntng2, Arhgef15, Rora, Snhg11, AC152063.15, Myzap, Gabbr1, Cdh5, Gm14419, Gm14391,
St6galnac3, Ankrd23, Erbb4, Gm3002, Sfi1, AW549877, Cfap53, Ptprk, E130308A19Rik, Trap1a, Gm7367, Atat1, Bcl11b, Lmx1a, Leng8, Abcc5, Mtx3, Rasip1, Acta2, Ca14, Sox17, Fhod3, Dsp, Ccm2l, Slc9a5

Down-regulated or lower (250):
Ackr1, Flt3, Hpca, Tyrobp, Odc1, Bcl2l1, Pcx, Plekho2, Gfap, Trim58, Atp5me, Hbb-bt, Igtp, Slc25a39, Col6a6, Map2k3, Hbq1b, Blvrb, H2aj, Smdt1, Slc26a7, Gbp2, Sowaha, Fech, Arln,
Snca, Ppp1r15a, Coro1a, Cdkn2c, Gm16867, Usp50, Hck, 6030468B19Rik, Gas6, Foxo4, Fabp1, Cldn13, Cdc25b, Tmed2b, Lmna, Dmtn, Sertad3, Mid1ip1, Lum, Ighg1, Tmem256, Dnajb13, Fbxo36, Ifitm6, Apoc2,
Tuba8, Tmem40, Angptl7, Pld4, Cln8, Mrpl20, Gpr150, Gmpr, Cdkn2d, Xpo7, Rab43, Rexo2, Vnn1, Mgst3, Dph3, Parvg, Plscr2, Pithd1, Nfe2, Ranbp10, Ccdc3, Tgm2, Mmel1, Gdf2, Aif1,
Fbxl9, Mgll, Ndufb4, Cldn2, Ifi35, Psmb8, Cdr2, Adipor1, Galnt10, Smim3, Apol11b, Snx22, Bsdc1, Tent5c, Pcbp2, Hba-a1, Ncf4, Hba-a2, Ctss, Prdx2, Marchf3, Rspo3, Icam4, Gadd45a, Btg2,
Tmcc2, Hagh, Dok2, Slc48a1, Adrb2, Uqcc5, H1f2, Slc6a4, Atosb, Depdc1b, Specc1, Vamp8, Cox7b, St3gal5, Tcf19, Cdkn3, Rpl22, Rbm38, Arf5, Ptp4a3, Rgcc, Napsa, E2f2, Srxn1, Mkrn1,
Ube2c, C1qb, Pf4, Fmr1nb, Or6k2, Ndufb4c, Lars2, Ctsb, Bpgm, H4c9, Col14a1, Rad23a, Tcp11l2, Trbc1, Trim10, Hras, Tuba1c, Smim1, Slc15a3, Hbb-bs, Tubb1, Apol7e, Supt4a, Samd11, Nr1h4,
Dhrs11, Spi1, Smim5, Irgm2, Tlr2, Tuba4a, Timm8b, Rpl41, Chchd7, Ift140, Rps27l, Tspo2, Gabarapl2, Ppbp, Micu1, Dedd2, Ly6e, Fcer1g, Ubac1, Pnpo, Plac9, Unc93b1, Tspan32, Grap2, Asf1b,
Creg1, Ube2o, Plaat3, Slc25a38, Ypel4, Alad, Acbd4, Kcnab2, Ankrd9, Marco, Ctsh, Cyth4, Fhdc1, Tmem260, Cd82, Ucp2, Ube2l6, Cltb, Uba7, Papss2, Pet100, Acot11, Immp1l, Gm29718, Alas2,
Slc4a5, Itgal, Ftl1, Cox6c, Chchd1, Rnf123, Adissp, Dcaf12, Glrx5, Mims2, Itgb3, Cox7a2, Gpx1, Atp5mj, Atp5mf, Urod, Rpl36a, Chmp2a, Snrnp25, Pim1, Slc4a1, Hsd3b1, Atg4d, Hebp1, Tnfsf14,
Mxd1, Mpp1, Lyl1, Sec61g, Rab3il1, Smox, Mxd3, Lrrc25, Hmbs, Tmsb4x, Ren1, Fam220a, Tspo, Slc66a2, Apol8, Fn3k, Rhd, Pnoc, Marchf2, Mppe1, Rfesd, Slfn14, Gypa, Nacad, Phospho1

Study: GSE72491
